Gene list: CRCGN016_MCF10A.WT.HP_24H:C17
Species: Homo sapiens
Database: Harmonizome dataset Carcinogenome Chemical Perturbation Carcinogenicity Signatures
Description: 2,4-diaminotoluene 32.98 um perturbation at 24 h in MCF10A.WT.HP (Carcinogenome)
Set type: small molecule perturbation
Association: gene-small molecule perturbation associations by differential expression of gene following small molecule perturbation
Measurement: gene expression by L1000 assay

Increased expression (41):
- HBA1 (hemoglobin subunit alpha 1)
- OLFML2B (olfactomedin like 2B)
- PEX11A (peroxisomal biogenesis factor 11 alpha)
- HBB (hemoglobin subunit beta)
- AGR2 (anterior gradient 2, protein disulphide isomerase family member)
- DHRS2 (dehydrogenase/reductase 2)
- CGRRF1 (cell growth regulator with ring finger domain 1)
- SYNGAP1 (synaptic Ras GTPase activating protein 1)
- TIPARP (TCDD inducible poly(ADP-ribose) polymerase)
- UBE2E1 (ubiquitin conjugating enzyme E2 E1)
- ELOVL2 (ELOVL fatty acid elongase 2)
- MFN1 (mitofusin 1)
- GCA (grancalcin)
- IFT81 (intraflagellar transport 81)
- PDGFRL (platelet derived growth factor receptor like)
- TDG (thymine DNA glycosylase)
- NDC1 (NDC1 transmembrane nucleoporin)
- GNA15 (G protein subunit alpha 15)
- CAB39 (calcium binding protein 39)
- SLC19A2 (solute carrier family 19 member 2)
- SLC25A13 (solute carrier family 25 member 13)
- SDHB (succinate dehydrogenase complex iron sulfur subunit B)
- RCBTB1 (RCC1 and BTB domain containing protein 1)
- CILP (cartilage intermediate layer protein)
- SHTN1 (shootin 1)
- PSMB3 (proteasome 20S subunit beta 3)
- PALS1 (protein associated with LIN7 1, MAGUK p55 family member)
- GMPR2 (guanosine monophosphate reductase 2)
- P2RY2 (purinergic receptor P2Y2)
- SUCLA2 (succinate-CoA ligase ADP-forming subunit beta)
- SLC43A3 (solute carrier family 43 member 3)
- RHOQ (ras homolog family member Q)
- CIAO2B (cytosolic iron-sulfur assembly component 2B)
- SMAP1 (small ArfGAP 1)
- TOP2B (DNA topoisomerase II beta)
- STAT5A (signal transducer and activator of transcription 5A)
- INPP5A (inositol polyphosphate-5-phosphatase A)
- RIPPLY2-CYB5R4 (RIPPLY2-CYB5R4 readthrough)
- TBPL1 (TATA-box binding protein like 1)
- PBK (PDZ binding kinase)
- CR2 (complement C3d receptor 2)

Decreased expression (77):
DNAJA3, RNF167, NPDC1, COG7, DSG2, BASP1, TARBP1, PSMB8, COG2, JMJD6, PPP2R5E, TENT4A, BFAR, PACSIN2, MXRA7, PAM16, MSMO1, CANT1, DECR2, PFN1, MGRN1, PDXDC1, SLC7A5, HIRIP3, CXCR3,
GZMM, UBN1, SDF2L1, TTC13, MPDU1, RNF125, HMOX2, ARHGEF17, PARN, SMAD6, TBCC, RUSF1, PSMB9, ZNF500, PTCD1, SLC13A2, FN3KRP, RNF187, BTN3A1, LAX1, KDM8, MUS81, ALG12, RAB8A, TMEM63A,
EIF3CL, RBBP6, SGF29, ADORA1, TOMM20, EML2, CPTP, DVL2, SCNN1B, LOC107986346, PTMS, ADGRL1, RBP3, DNASE1L2, RBM34, JMJD4, CXCL13, ZNF574, SLC28A1, GLYR1, GAST, MPHOSPH8, B4GALT7, ZNF668, HAPLN1,
FOXJ2, NDEL1
